Organism: Homo sapiens
Source: Harmonizome dataset LINCS L1000 CMAP Signatures of Differentially Expressed Genes for Small Molecules
Set type: small molecule perturbation
Association: gene-small molecule associations by differential expression of gene following small molecule perturbation
Measurement: gene expression by L1000 assay

Increased expression (32):
SLC39A8, ADH1C, ITM2A, CDKN1B, SELENBP1, 1060P11.3, LCN2, GPX3, PCDH7, GZMB, TSC22D3, ASNS, NKG7, WARS1, FRZB, GBP1, CXCL9, JUN, GZMA, YTHDF1, MUC4, VAT1, MECOM, FKBP11, CXCL10,
GLUL, IFI27, MFAP5, HCAR3, ACKR3, SLC38A2, LEFTY1

Decreased expression (28):
- ABHD2 (abhydrolase domain containing 2, acylglycerol lipase)
- ADCY1 (adenylate cyclase 1)
- ANPEP (alanyl aminopeptidase, membrane)
- ANXA5 (annexin A5)
- CCN2 (cellular communication network factor 2)
- DKK1 (dickkopf Wnt signaling pathway inhibitor 1)
- DUSP4 (dual specificity phosphatase 4)
- EGR3 (early growth response 3)
- FOSL1 (FOS like 1, AP-1 transcription factor subunit)
- HBEGF (heparin binding EGF like growth factor)
- IER3 (immediate early response 3)
- MGP (matrix Gla protein)
- NT5E (5'-nucleotidase ecto)
- PHLDA1 (pleckstrin homology like domain family A member 1)
- PHLDA2 (pleckstrin homology like domain family A member 2)
- POSTN (periostin)
- PSPH (phosphoserine phosphatase)
- QPCT (glutaminyl-peptide cyclotransferase)
- RGS10 (regulator of G protein signaling 10)
- RNF128 (ring finger protein 128)
- SFRP1 (secreted frizzled related protein 1)
- SOX9 (SRY-box transcription factor 9)
- SPP1 (secreted phosphoprotein 1)
- SRGN (serglycin)
- SRPX (sushi repeat containing protein X-linked)
- THBS1 (thrombospondin 1)
- TM4SF1 (transmembrane 4 L six family member 1)
- VAMP8 (vesicle associated membrane protein 8)

Gene set: BRD-K85606544_neratinib_BT20_3_h_1.11_um
